Interleukin-1 Neuroinflammation Oxygenase-1 Blood-Brain GSE146378 1
Mus musculus, Enrichr library RNAseq Automatic GEO Signatures Mouse

Study: GSE146378
Set type: genes differentially expressed between conditions of a GEO RNA-seq study

Up-regulated or higher (250):
Aamp, Abcf3, Adamtsl2, Ahsa1, Ahsa2, Aifm2, Aifm3, Alyref, Amhr2, Ankrd11, Anks3, Antkmt, Arglu1, Arhgef19, Armc6, Atp5mg, Avpi1, B9d1, B9d2, Banp, Bax, BC003965, Bcat2, Bop1, Brd9,
Brms1, C1qtnf12, Ca4, Ccar1, Ccdc12, Ccdc124, Cdc37, Cdk10, Cdk11b, Cdk2ap1rt, Cend1, Cep250, Cep63, Cep85, Chd3, Cib1, Clec3b, Cnn2, Col16a1, Cox17, Cuedc1, Cxcl12, Ddx17, Diablo, Dnajc2,
Dynll1, Ebna1bp2, Ecrg4, Eef1b2, Eef1d, Eef1g, Eif3g, Elavl3, Esrra, Etfb, Ewsr1, Fahd1, Fbl, Fkbp2, Ftl1-ps1, Fxyd3, Gabra2, Galnt18, Gm10146, Gm10275, Gm10288, Gm14410, Gm15387, Gm17084, Gm2026,
GM21967, Gm2427, Gm28661, Gm4332, Gm7336, Gm8355, Gm9794, Gm9843, Gnb2, Gpr179, Gpx8, Gstp1, H2ac25, Hdac8, Hdgfl2, Hes1, Hexim1, Hint1, Hmgn5, Hnrnpm, Hoxc11, Hr, Hsp25-ps1, Hspa2, Hspa8,
Hspe1, Ift27, Il11ra1, Ilkap, Ino80e, Isg15, Jmjd6, Jpt1, Kank4, Kif5a, Lars2, Lcat, Lims2, Luc7l3, Mea1, Mettl3, Mrpl14, Mrpl21, Mrpl41, Mtg2, Myl6, Naca, NAT6, Naxd, Nccrp1,
Ndn, Ndufa13, Ndufs5, Ndufs7, Nherf2, Nkain4, Nme3, Nnt, Cnp, Nr1h3, Nudt22, Nxn, Ogfod2, Ogfr, Olig2, P4ha1, Pacsin3, Pagr1a, Pcdha7, Pcdhga8, Pcolce, Pcyt2, Pdrg1, Pex6, Pfkp,
Pgs1, Plac9, Pmm2, Pmvk, Poll, Polr1g, Polr2f, Polr2i, Polr2j, Ppil1, Ppp1r37, Prkcsh, Prr36, Psg16, Psmb5, Psmc5, Psmd13, Pyurf, Rbm10, Rhbdl1, Rhot2, RP23-325D10.3, Rpgrip1, Rpl10-ps3, Rpl13a,
Rpl14, Rpl15-ps3, Rpl17, Rpl18, Rpl19, Rpl24, Rpl26, Rpl28, Rpl30, Rpl31, Rpl32, Rpl34, Rpl35rt, Rpl36, Rpl37a, Rpl37rt, Rpl7a, Rpl8, Rpl9, Rplp0, Rplp1, Rps10, Rps11, Rps13, Rps16,
Rps17, Rps19, Rps21, Rps27a, Rps29, Rps4x, Rps6-ps4, Rps7, Rps8, Rps9, Rpsa-ps10, Rrbp1, Sdhb, Sdsl, Sfpq, Sh3bp5l, Slc25a34, Slc37a4, Slc43a2, Smad6, Snrpd3, Spata21, Sphk2, Srrt, Stk32a,
Suclg1, Syt12, Tex9, Timm13, Tm2d3, Tmed9, Tmem101, Tmem208, Tmem256, Top1, Tssc4, Ttc4, Tubb4b, Tufm, U2af1, Ubb-ps, Ubtf, Upf3b, Vps72, Wdfy1, Wdr54, Ypel3, Zc3h13, Zfp511, Znhit1

Down-regulated or lower (250):
Aacs Abhd2 Abtb3 Ackr1 Acsl4 Adam23 Adamts1 Adgrf5 Adgrl3 Ahnak Akap6 Alg6 Alms1 Ano3 Arhgap5 Atl3 Atp1a3 Atp1b1 Atp2b3 AW209491 Bcl6b Braf Btbd3 Cadm2 Cadm3
Cadps CCL21C Ccl21f Ccnd1 Cd14 Cep170 Cfb Chrm2 Cnot1 Cobll1 Col6a6 Cpeb4 Cpne1 Creb5 Crhbp Crkl Ctnna2 Ctps1 Cxcl1 Dab1 Ddx3x Dennd4a Dgkb Disp2 Dmxl2
Dok6 Dusp8 Edil3 Ednrb Emp1 Enpp2 Epha4 Errfi1 Fads2b Fam120c Far2 Fem1c Fgd3 Flrt2 Fmn1 Gabra1 Gabra3 Garem1 Garre1 Gbp4 Gbp9 Rgs16 Gimap8 Glra2 Gm10600
Gm12033 Gm14434 Gm15459 Gm20431 Gm2541 Gm4724 Gm5537 Gm5859 Gm8325 Gpr101 Gpr158 Gvin2 Hapln4 Herc3 Hipk3 Hmgcr Hsd17b7 Icam1 Ide Idi1-ps1 Ier3 Il17rd Il1r1 Insig1 Ints6
Itm2a Jmy Kbtbd7 Kcna1 Kdm6a Kif21b Klf12 Klhl11 Lama4 Lbr Lcn2 Ldlr Lhfpl2 Lmbrd2 Lonrf3 Lrmda Lrrc4c Man1c1 Map3k8 Mapk6 Marchf7 Masp1 Med13 Mfap3l mt-Atp6
mt-Co2 Mtss1 Mvd Myo1b Nampt Nap1l2 Nbea Net1 Neurl3 Nfat5 Notch3 Nptx2 Nr2c2 Nxpe4 Padi2 Padi3 Pakap Pamr1 Pank3 Pcdh7 Pcdh9 Pcdha2 Pcdhga10 Pcdhga12 Pcdhga3
Pcdhga4 Pcdhga5 Pcdhga6 Pcdhga7 Pcdhgb1 Pcdhgb2 Pcdhgb4 Pcdhgb5 Pcdhgb6 Pcdhgb7 Pcdhgc3 Pcdhgc5 Pdgfrb Pdpr Per1 Plekhg1 Ppfibp1 Ppt1 Prepl Prkag2 Prrt2 Ptgs2 Ptprn2 Ptprt Qser1
Rapgef5 Rasgrf1 Rbm5 Rell1 Reln Ripor2 Rnf19a Rnf24 Rnf38 Rps6ka2 Sacs Samd4 Scn1a Scyl2 Sele Sema3c Sema5a Serpina3f Serpina3k Serpina3m Serpinb6b Sgms1 Shisa6 Siae Slain2
Slc17a6 Slc30a1 Slc40a1 Slc6a5 Slc9a7 Slco1a4 Slco2b1 Slmap Snap91 Snx29 Socs4 Sp1 Sp4 St3gal6 Stard4 Sv2b Sv2c Syt4 Tanc1 Tgif2 Tiparp Tlcd4 Tmem252 Tmem255a Tnfsf8
Tnik Tob2 Traf6 Trio Trpm3 Tsc22d2 Txnip Ubr3 Ufl1 Usp38 Usp53 Utrn Vcpip1 Vsnl1 Wipf1 Wwp1 Xpo5 Zbtb11 Zbtb38 Zfp267 Zfp318 Zfp433 Zfp871 Zfx Zyg11b
